# SUMO2

Organism: Homo sapiens
Source: Harmonizome dataset CM4AI KOLF21J CRISPRi Gene Perturbation Atlas
Set type: gene perturbation
Association: gene-gene perturbation associations by differential expression of gene A following perturbation of gene B
Measurement: gene expression by RNA-seq

small ubiquitin-like modifier 2. This gene encodes a protein that is a member of the SUMO (small ubiquitin-like modifier) protein family. It functions in a manner similar to ubiquitin in that it is bound to target proteins as part of a post-translational modification system. However, unlike ubiquitin which targets proteins for degradation, this protein is involved in a variety of cellular processes, such as nuclear transport, transcriptional regulation, apoptosis, and protein stability. It is not active until the last two amino acids of the carboxy-terminus have been cleaved off. Numerous pseudogenes have been reported for this gene. Alternate transcriptional splice variants, encoding different isoforms, have been characterized. [provided by RefSeq, Jul 2008] (NCBI Entrez Gene Database, 6613)

Increased expression (343):
KCNJ2, SPESP1, FZD8, JAKMIP3, CTSK, KCTD11, C1orf87, PXDNL, GNMT, ADAM20, SGPP1, RGS20, HRCT1, ASB18, OSCAR, PRSS53, PARVG, CYP3A43, FBLN7, PRSS50, LTBR, NRSN2, PRSS27, ATP6V0A4, HJV,
RHEBL1, GLDN, SOX8, WDR13, ORM2, ZNF583, PROB1, NANOS1, AADACL3, PLIN5, NPPC, TKTL1, SLC26A9, KCNJ8, SERPINE1, CCDC62, FLT3LG, TSHZ1, DPEP1, PNMA2, ECSCR, FOXA2, DEGS2, MYBPC1, C1orf116,
SGPP2, C9orf153, KCNJ4, MISP, SLC44A4, TIE1, TBATA, OXT, MMP21, DIO1, LGALS9, CPLX1, ETV2, DNAH3, ITIH4, LVRN, ABCA2, GNRH1, C8orf74, TMEM82, BMP8B, NPSR1, NPY5R, SIRT2, GPR26,
TAL2, ZNF233, TRIM77, PTGFR, WDR5B, ARRDC2, GPR183, ZNF324B, GLIS1, CYP4A22, ZNF492, SPMIP10, RAG1, LRRC75B, AVPR1A, MGAM, BNC1, FMO5, APOBEC3G, LMNTD1, NEURL2, IGSF22, PAPOLB, FOXC2, XKR3,
SPATA21, NIBAN3, GUCY1A1, LORICRIN, LOC114841035, TEKTL1, SPATA31H1, SAXO4, LOC124902436, C20orf204, OR52P1, CFAP107, MPIG6B, CCDC190, JAML, GBA1, PLPP4, CCDC198, GPR37L1, SMTNL1, LAMA4, GLYCTK, PEX12, GAPDHS, CYP2F1,
OAS3, DDX47, DPF3, P2RY2, MYT1L, CCDC116, UPK3B, RASL10A, CDH9, CHRND, SP140, CD79B, C10orf67, ACE2, PXDC1, LGSN, VCX3A, C3, RGS21, ZFP3, ADGRB1, C1QTNF2, PRRT4, EID3, BHLHA9,
C1orf167, OR2AT4, ZNF491, FZD9, RNF112, TTLL10, OPRK1, C18orf63, NKX6-2, AQP3, NUTM1, HHATL, TMEM61, TMEM204, FBP2, F2RL3, GABRR2, SMKR1, MR1, MRGPRE, DNAJC22, CSPG4, BOLL, RORC, OR2F1,
CMTM2, STBD1, C17orf107, C22orf15, CCDC154, KRTAP5-11, PLSCR2, IGFBP5, ENTPD2, C22orf42, GPR68, DAPL1, ADGRD1, SLC38A3, SPATA16, KCNA1, KCNA7, PCSK5, ADAM11, GBX2, CNR1, LY6G6C, CHST1, HNMT, B4GALNT4,
ZNF750, PCDHGA2, EVPLL, NRIP2, SFRP4, FBXO47, GTF2A1L, ZEB1, FAM90A11, KLK8, MAOB, TF, GLRB, PIP, TRHR, IRX1, TOMM40L, OR52A1, CHTF8, DBH, C17orf100, MS4A12, ALLC, A1CF, ANKRD7,
ZBTB42, PADI1, GABRG1, DNAJB7, INPP5J, TMEM215, TCN1, NRG2, EPN3, RHOJ, PRAM1, RAMP3, CLCF1, ALOX15B, BTBD18, RNASEL, ERAP2, DGKQ, DHRS2, JUN, AZIN2, TMIGD3, ZFP41, IL15, CYP4X1,
SP8, STPG4, CYB5D1, APOLD1, KAT2B, CHODL, PRIM2, TNNT1, UQCC3, MMP16, METAP1D, LECT2, IL32, ALOX5, SIT1, GHITM, UAP1, ARSL, IMPDH1, MARCHF11, GADD45B, GDPD4, LRFN2, GRPR, MARCHF8,
NPIPA5, IRX4, HAP1, ANKRD13B, CIAO3, MAGEA4, ZNF362, BST2, KLHL17, RBMX, OPTN, CA8, RPS6KA6, TMEM266, JARID2, SNX29, UST, SEPHS2, RNF180, INTS11, ZC3H7B, PCDH18, MTERF1, TXNRD2, RAB4A,
PHYH, ELL2, LYRM4, MACO1, ENO3, ZNF469, DSCAM, DYRK4, APOL2, PLP2, S1PR3, MAP4K1, SEC31B, FAAH, MASP1, FBXO6, RUFY1, MRPL37, CLIP2, ARHGAP42, PDCD6, CHCHD5, MRPS21, CUL4B, HMBOX1,
PTCHD4, RMND1, TIMM23B, CHRM3, CDIP1, BMPR1A, PARG, TP53I13, ENPP1, SNRNP25, MFAP2, EPHX3, TSG101, STMP1, POLB, ABHD12B, CENPP, SLC31A1

Decreased expression (141):
- H2BC17 (H2B clustered histone 17)
- GPR135 (G protein-coupled receptor 135)
- OSMR (oncostatin M receptor)
- USP18 (ubiquitin specific peptidase 18)
- SH2D3C (SH2 domain containing 3C)
- DOC2A (double C2 domain alpha)
- TRIM9 (tripartite motif containing 9)
- TNFSF9 (TNF superfamily member 9)
- SLC22A4 (solute carrier family 22 member 4)
- DNAAF3 (dynein axonemal assembly factor 3)
- DGKA (diacylglycerol kinase alpha)
- GRM1 (glutamate metabotropic receptor 1)
- MORN3 (MORN repeat containing 3)
- KCNK17 (potassium two pore domain channel subfamily K member 17)
- SMIM1 (small integral membrane protein 1 (Vel blood group))
- MAN2B2 (mannosidase alpha class 2B member 2)
- NGF (nerve growth factor)
- SH2D2A (SH2 domain containing 2A)
- ATP2A1 (ATPase sarcoplasmic/endoplasmic reticulum Ca2+ transporting 1)
- HIPK4 (homeodomain interacting protein kinase 4)
- TEKTIP1 (tektin bundle interacting protein 1)
- GPAT4 (glycerol-3-phosphate acyltransferase 4)
- ESS2 (ess-2 spliceosome associated protein)
- CPS1 (carbamoyl-phosphate synthase 1)
- VPS16 (VPS16 core subunit of CORVET and HOPS complexes)
- LDB3 (LIM domain binding 3)
- SRXN1 (sulfiredoxin 1)
- CALCR (calcitonin receptor)
- ZNG1F (Zn regulated GTPase metalloprotein activator 1F)
- PI15 (peptidase inhibitor 15)
- PDZD7 (PDZ domain containing 7)
- GSTM4 (glutathione S-transferase mu 4)
- SHISA7 (shisa family member 7)
- NPIPB15 (nuclear pore complex interacting protein family member B15)
- COL9A1 (collagen type IX alpha 1 chain)
- ZBTB7B (zinc finger and BTB domain containing 7B)
- ALOX12B (arachidonate 12-lipoxygenase, 12R type)
- BHMT (betaine--homocysteine S-methyltransferase)
- RHBDL1 (rhomboid like 1)
- OXSM (3-oxoacyl-ACP synthase, mitochondrial)
- AVIL (advillin)
- PLCL1 (phospholipase C like 1 (inactive))
- LRP2 (LDL receptor related protein 2)
- RAP1GAP (RAP1 GTPase activating protein)
- HNRNPUL1 (heterogeneous nuclear ribonucleoprotein U like 1)
- MAML2 (mastermind like transcriptional coactivator 2)
- PSAT1 (phosphoserine aminotransferase 1)
- LAT2 (linker for activation of T cells family member 2)
- ST6GALNAC6 (ST6 N-acetylgalactosaminide alpha-2,6-sialyltransferase 6)
- DAB1 (DAB adaptor protein 1)
- BCAT1 (branched chain amino acid transaminase 1)
- NMNAT1 (nicotinamide nucleotide adenylyltransferase 1)
- EAF2 (ELL associated factor 2)
- DOK5 (docking protein 5)
- AP2M1 (adaptor related protein complex 2 subunit mu 1)
- PIKFYVE (phosphoinositide kinase, FYVE-type zinc finger containing)
- SCN1A (sodium voltage-gated channel alpha subunit 1)
- TCTN1 (tectonic family member 1)
- MEMO1 (mediator of cell motility 1)
- CAMSAP3 (calmodulin regulated spectrin associated protein family member 3)
- NDUFB1 (NADH:ubiquinone oxidoreductase subunit B1)
- NFS1 (NFS1 cysteine desulfurase)
- CNMD (chondromodulin)
- RFWD3 (ring finger and WD repeat domain 3)
- TMEM63C (transmembrane protein 63C)
- CYP27A1 (cytochrome P450 family 27 subfamily A member 1)
- CNN2 (calponin 2)
- SMAD7 (SMAD family member 7)
- DACT1 (dishevelled binding antagonist of beta catenin 1)
- SHISA9 (shisa family member 9)
- METTL8 (methyltransferase 8, tRNA N3-cytidine)
- RBM5 (RNA binding motif protein 5)
- RPL36AL (ribosomal protein L36a like)
- MRPL50 (mitochondrial ribosomal protein L50)
- CXXC1 (CXXC finger protein 1)
- ELOF1 (elongation factor 1)
- CABLES2 (Cdk5 and Abl enzyme substrate 2)
- SLC35G1 (solute carrier family 35 member G1)
- CREB3L4 (cAMP responsive element binding protein 3 like 4)
- NAXD (NAD(P)HX dehydratase)
- ELOA (elongin A)
- CPEB4 (cytoplasmic polyadenylation element binding protein 4)
- IGF2R (insulin like growth factor 2 receptor)
- THOP1 (thimet oligopeptidase 1)
- TEX14 (testis expressed 14, intercellular bridge forming factor)
- EEF2KMT (eukaryotic elongation factor 2 lysine methyltransferase)
- KLHL14 (kelch like family member 14)
- ANKRD35 (ankyrin repeat domain 35)
- CALD1 (caldesmon 1)
- MAP4K3 (mitogen-activated protein kinase kinase kinase kinase 3)
- ATP11C (ATPase phospholipid transporting 11C (ATP11C blood group))
- INTS6L (integrator complex subunit 6 like)
- TMEM184C (transmembrane protein 184C)
- NRG3 (neuregulin 3)
- SDCCAG8 (SHH signaling and ciliogenesis regulator SDCCAG8)
- SEC24B (SEC24 homolog B, COPII component)
- RTF1 (RTF1 homolog, Paf1/RNA polymerase II complex component)
- ABCD4 (ATP binding cassette subfamily D member 4)
- COMMD1 (copper metabolism domain containing 1)
- ZMYM3 (zinc finger MYM-type containing 3)
- M6PR (mannose-6-phosphate receptor, cation dependent)
- TFCP2 (transcription factor CP2)
- ZNF518A (zinc finger protein 518A)
- ACTN4 (actinin alpha 4)
- PDIA3 (protein disulfide isomerase family A member 3)
- TCEAL5 (transcription elongation factor A like 5)
- TNFRSF10A (TNF receptor superfamily member 10a)
- BOLA2B (bolA family member 2B)
- SERPINB6 (serpin family B member 6)
- CLEC2D (C-type lectin domain family 2 member D)
- XPC (XPC complex subunit, DNA damage recognition and repair factor)
- ATXN7L1 (ataxin 7 like 1)
- USP20 (ubiquitin specific peptidase 20)
- LRRN2 (leucine rich repeat neuronal 2)
- LAMA3 (laminin subunit alpha 3)
- EBPL (EBP like)
- TES (testin LIM domain protein)
- GABPA (GA binding protein transcription factor subunit alpha)
- LASP1 (LIM and SH3 protein 1)
- CPVL (carboxypeptidase vitellogenic like)
- ZNF682 (zinc finger protein 682)
- MIER3 (MIER family member 3)
- KANSL2 (KAT8 regulatory NSL complex subunit 2)
- TDP2 (tyrosyl-DNA phosphodiesterase 2)
- SEMA4D (semaphorin 4D)
- SNRPB (small nuclear ribonucleoprotein polypeptides B and B1)
- KCNQ5 (potassium voltage-gated channel subfamily Q member 5)
- C2orf92 (chromosome 2 open reading frame 92)
- NDUFA1 (NADH:ubiquinone oxidoreductase subunit A1)
- ATF7 (activating transcription factor 7)
- MKX (mohawk homeobox)
- FSTL5 (follistatin like 5)
- MVK (mevalonate kinase)
- PAH (phenylalanine hydroxylase)
- CPTP (ceramide-1-phosphate transfer protein)
- PPM1M (protein phosphatase, Mg2+/Mn2+ dependent 1M)
- SNX21 (sorting nexin family member 21)
- VRK2 (VRK serine/threonine kinase 2)
- FGF2 (fibroblast growth factor 2)
- RRS1 (regulator of ribosome synthesis 1)
- NFASC (neurofascin)
